Organism: Mus musculus
Source: Enrichr library RNAseq Automatic GEO Signatures Mouse
Set type: genes differentially expressed between conditions of a GEO RNA-seq study

Up-regulated or higher (250):
Pcdh20, Cacna1h, Ptprm, Limch1, Hoxb2, Asic3, Wdr6, Usp28, Ralgapb, Ccl28, Trp53inp2, Dynlt1-ps1, Dhx15, Spata7, Kdm5a, Ddi2, Kdm6a, Camsap2, Gm6565, Sync, Arap2, Arfgef2, Gm10286, Mme, Zfp968,
Dnase1l3, Gclc, Otud4, Eya2, Ttc14, Gm14403, Wnt5a, Cfap20dc, Snn, Cul4a, Pisd-ps2, Zfp322a, Cfap46, Pdpr, Aldh3a2, Atxn2, Setdb1, Zfp712, Pde4dip, Crk, Mat2a, Megf6, Larp4, Xpo4, Usp40,
Rgs8, Arel1, Atp2a1, Sacs, Pnn, Vit, Mppe1, Taf1, Rpl10-ps6, Slc9d1, Cyp26b1, P2rx3, Hoxc5, Ogt, Slc35f5, Npr3, Pik3r3, Slc4a7, Sms-ps, Msantd1, Fzd8, Arhgef11, Nup153, Mrip-ps, Btaf1,
Ptpru, Dop1a, Mtr, Erlin2, Syne2, Col26a1, Birc6, Zic1, Trpm7, Trim66, Flvcr1, Gabpa, Zfp827, Golga1, Myh10, Pde4c, Zfp641, Cog5, Herc2, Szt2, Hoxd8, Homer2, Cpd, Capn15, Arhgef28, Thbs4,
L1cam, Sema3e, Setx, GM42688, Cramp1, Ap4e1, Vgll4, Garre1, AW549877, Cyp4b1, Mpdz, AI854703, Esrrg, 5730596B20Rik, Scaf4, Zfp966, Hoxb5, Pdik1l, Cilp, Epm2aip1, Xlr3b, Rnf44, Gm28036, Zkscan8, Acot11,
Zfc3h1, Pcdhga9, Ism1, Apc, Gtf2a1, Zfp146, Gldn, Atxn1l, Tmem150c, Jakmip3, Zfp518a, Dysf, Mtx3, Angptl1, Atf2, Tet3, Zbtb41, Pcsk6, Itpr1, C7, Hoxb6, Phka1, Dpysl4, Golgb1, Tarbp1,
Dnmbp, Hoxc4, Adgrg1, Atp13a3, Prpf4b, Bltp1, Zfp677, Cds1, Gm13237, Gm10359, Zfp629, Hoxa3, Fbxl21, Abca2, Capn6, Satb1, Plekhm3, Hoxa5, Itpr2, Ubr5, Pgap4, Fut8, Cdh19, Dido1, Ranbp2,
Tasor2, Pnisr, Usp24, Adcy9, Ncapd3, Wdr37, Gcnt2, Eme2, Pitx2, Cdk12, Rasa2, Gnao1, Zfp60, Ccser2, Perm1, Spag9, Mkrn3, Ankrd16, Dennd6a, Mctp2, Lnpep, Erbin, Trappc10, Zbtb37, Ric3,
Gm12671, Sprtn, Klhl41, Hoxb3, Sim2, Cfap47, Cp, Zfp422-ps, Plcb4, Lhx8, Hoxa2, Hecw2, Tmem267, Kansl1l, Alkbh8, Srcap, Zic4, Gm14399, Fbrsl1, Sbno1, Per3, Cobll1, Cntfr, Dclre1c, Klhl28,
Spsb1, Morc1, Popdc3, Ppp2r3a, Micall1, Gm15443, Adrb1, Slc60a1, Zbtb11, Cdk13, Prpf8, Lrch3, Kif1b, Lrrc58, Skap2, Vps13d, Gpatch2l, Gm6344, Aggf1, Prrt4, Abcb10, Kalrn, Tpp2, Cntd1

Down-regulated or lower (250):
A4galt AB124611 Acbd6 Adm2 Aif1 Akr1c14 Aldh1a1 Alox5ap Aoah Apol8 Ar Arhgap10 Arhgap22 Arhgap30 Arhgap45 Arl5c Atp6v0d2 Avpi1 Bambi C3ar1 Calml4 Ccdc38 Ccdc85b Ccl19 Ccl4
Ccl6 Ccn1 Ccr5 Cd300c2 Cd300ld Cd52 Cd68 Cd93 Cdhr4 Cdkn2a Cfp Chst13 Cldn15 Clec3b Clec4d Clta Cmklr1 Coro1a Cotl1 Crispld2 Csf1r Ctla2a Ctss Cxcl16 Cyba
Cybb Cyth4 Dkk2 Dock2 Edn1 Eef1d Egr2 Emx2 Entpd1 Eva1b Fap Fau Fcer1g Fcgr3 Fcgr4 Fcrl2 Fgf10 Ftl1-ps1 Fxyd5 Fyb1 Galnt6 Gdf10 Gdf15 Ggt5 Gja1
Gm10443 Gm11110 Gm4332 Gm45062 Gm8186 Gng2 Grap Greb1 Gsc Gucy1a1 Gucy1b1 H2-Q6 H2-Q7 Hcn4 Hes1 HIST1H2AP Hmgn3 Hoxa10 Hoxa7 Hoxa9 Hoxc10 Hoxc11 Hoxc13 Hoxc9 Hspa1b
Htra1 Htra3 Ier5 Igfbp6 Igflr1 Impdh2 Inmt Irag1 Irf8 Itgam Krtcap2 Laptm5 Ldb2 Lgals3 Lilrb4b Tbx1 Lrrc25 Lsm10 Lum Ly6c1 Ly6e Ly9 Lyve1 Lyz2 Mcrip1
Mndal Mpeg1 Ms4a4a Ms4a6c Ms4a7 Msc Msr1 Mterf4 Mup10 Mup11 Mup16 Mup17 Mup2 Mup15 Mup9 Myo1f Myo1g Ncf2 Nckap1l Nfkbil1 Ngfr Nostrin Nrep Nrros Nsa2
Ntrk2 Nxnl1 Oas3 Ogn Omd Osr2 Pf4 Pira2 Pitx1 Pkig Pla1a Plac8 Plau Pld4 Ppm1h Prrt1 Psmb8 Ptpn5 Pycard Rac2 Rgs1 Rhog Ripply1 Rnd3 RP23-67F4.3
Rpl10a Rpl10a-ps1 Rpl13 Rpl14 Rpl17 Rpl18a Rpl23 Rpl26 Rpl28 Rpl28-ps1 Rpl31 Rpl31-ps8 Rpl32 Rpl34 Rpl35 Rpl35rt Rpl36a-ps2 Rpl36al Rpl36a Rpl37 Rpl37a Rpl38 Rpl39 Rpl41 Rpl6 Rps10
Rps12-ps3 Rps13 Rps13-ps2 Rps14 Rps15 Rps15a Rps16 Rps16-ps2 Rps19 Rps20 Rps21 Rps23 Rps24 Rps26 Rps27 Rps27a Rps28 Rps5 Rps7-ps3 Rps9 Rtn2 Sack1f Shox2 Slc15a3 Slc16a3
Slitrk2 Smim1 Snrnp35 Sox18 Sp140 Spi1 Spmip7 Spon1 Spon2 Stab1 Syk Taf10 Tbata Tgfb2 Tm6sf1 Tmem45a Tmem86a Tpgs1 Tpt1 Tyrobp Unc119 Wdfy4 Wdr83os Zfp358

Gene set: Dynamic Defines Specificity Adipogenesis GSE80960 1
Study: GSE80960
